# INSR

Organism: Homo sapiens
Source: Enrichr library LINCS L1000 CRISPR KO Consensus Sigs
Set type: genes differentially expressed after knockdown, knockout, mutation or overexpression of the named gene
Resource: https://maayanlab.cloud/sigcom-lincs/#/Download

Up-regulated or higher (245):
ABCD3, ABHD17B, ACAT2, ADAM10, ADAM28, ADAMTS1, ADIPOR2, AIDA, AK1, ALOX5, ANGPT1, ANXA1, AOPEP, ARF3, ARHGAP5, ARNT2, ARPP19, ATP1B1, AXIN1, BAG3, BAMBI, BCAT1, BCL2L13, BID, BTG2,
CA12, CA8, CADM1, CANT1, CAP2, CARHSP1, CAV2, CBS, CCL20, CCNA2, CCNB2, CCNG2, CD200, CD55, CD58, CDC45, CDKN2C, CENPE, CEP170, CFH, CFI, CGGBP1, CHAC1, CHL1, CHMP6,
CHN1, CHPT1, CISH, CITED2, CKS2, CLTB, CNDP2, COL1A2, COPA, COQ8A, CORO1C, CP, CREB3L1, CRK, CRLF1, CRP, CRYAB, CST7, CSTB, CTBP2, CTNND2, CTTN, CUL1, CXCL5, CYP3A5,
DBI, DCPH1, DENND1B, DLC1, DLX2, DMAC2L, DNAJB6, DNM1L, DRAM1, DUSP22, ELF3, ELOVL2, ENTPD3, EPS8, ERBB2, EXOC5, FAIM, FGFR2, FOXF2, FRAT2, FRMD4B, FRS2, GALNT3, GAPDH, GBP2,
GCNT3, GGCX, GLA, GLRX3, GLUL, GNA13, GOT1, GPX3, GTF2I, HACD3, HDGFL3, HOMER1, HPGD, HS3ST1, HSPA1A, HSPA6, HSPB8, IARS2, ID2, ID4, IFNG, IGF1R, IL1RN, ITIH2, KCTD12,
KCTD20, KDELR3, KDM5B, KLK10, KLK11, KRT19, LASP1, LGALS3, LGALS4, LITAF, LMBRD1, LPAR6, LPP, LUM, MAP3K2, MAPK1, MAPK9, MB, MMP12, MMP7, MRPS16, MTUS1, MXI1, NDUFA6, NMU,
NNT, NRIP1, NUPR1, PACSIN2, PCGF2, PDHX, PDK3, PDLIM4, PFDN4, PITX1, PMM2, PPP1R3C, PPP2CB, PPP6C, PRC1, PRELP, PSMB1, PSMD12, PSMD14, PWP1, PYCARD, RANBP1, RAP1A, RBM3, RBPMS,
REEP5, RELN, RFC2, RND3, RNF125, RNFT1, RPS6KA3, RRAS2, RRM1, RSL1D1, S100P, SCAF11, SCARB2, SCEL, SCYL2, SECTM1, SELENBP1, SERPINB1, SERPINB9, SERPING1, SH3GLB1, SHANK2, SHROOM2, SLC16A6, SLC25A46,
SLC9D1, SMAD7, SORT1, SOX9, SPAG7, SPIN1, SRSF1, SS18, ST3GAL5, ST6GALNAC2, STC2, STUB1, SYNCRIP, SYNM, TAX1BP1, TBL1X, TEX10, TFPI, TMEM14B, TMEM35A, TMOD3, TNFRSF11B, TNFSF10, TPD52L1, TPST2,
TSPAN31, TSPAN6, TSPAN8, TUBD1, TULP3, UBE2L3, UQCR10, UQCRC2, VANGL1, VCAM1, VNN1, VSIG4, WAPL, WFDC2, WNT5A, WSB1, ZBTB18, ZIC1, ZNF274, ZNF395

Down-regulated or lower (246):
ANGPT2, CD52, MOXD1, CTNNBL1, ADO, ZFP36L2, STXBP2, ADAT1, RGS2, COL4A6, EGFL7, SPARCL1, KLHL2, IL2RG, PDP1, SH3BGR, FAM162A, KRT5, PTX3, GGH, LAMP3, SPINT2, PTPRN2, CXADR, OLFM4,
RASGRP2, GPX1, NEBL, CTSO, CADPS2, PCDH9, HLA-B, NEFH, LY6H, WIPF1, CLDN8, QTRT1, TAF15, WWOX, PAPSS2, COL18A1, PILRB, COL4A5, GRAMD1B, NRCAM, JADE2, ACOX2, APOD, PLVAP, DST,
SAP18, CXCL14, MYO5C, SIRT3, MCOLN1, MTMR11, SLIT3, SYT1, GSTA4, SERINC5, TNC, PFKL, RNPS1, TCF7, KDR, RBP1, CHRDL1, MAP7, ANXA4, FERMT2, BLNK, SH3TC1, AZGP1, GPR37, PDGFC,
CCN2, STEAP1, UCHL1, COMP, HMG20B, NOTCH3, LIPG, GATM, RGS5, SEMA3C, NUDT9, SFRP1, TNFRSF25, SCAND1, GPR87, TIE1, DACH1, KCNK3, ZNF451, NELL2, NAMPT, SH3YL1, RCBTB1, TMSB15A, MAN1C1,
NDRG1, PBXIP1, IRF8, DOCK10, PLEKHJ1, LONP1, SCAMP4, CD37, GSTM3, FST, CCR7, HIVEP1, RAD23B, TMEM45A, NLRP2, CHI3L1, SPOCK2, DEPTOR, SELL, CAD, LEF1, MT1X, HCLS1, ATM, LSM7,
CORO1A, NOTCH2NLA, KRT10, PLAT, SNX11, MAL, TPSAB1, CD36, CXCL3, SERPINI1, CNPY3, PADI2, AMPD3, CHST1, RAI14, PCSK1, COL4A2, BSG, LIMCH1, AKR7A2, TCF4, CSGALNACT1, GOLGA8H, SPP1, BTBD2,
ST6GAL1, VLDLR, PUF60, RGS4, IGF2BP3, CCNL1, USP48, THY1, KRT6B, PEG10, EFCAB14, SLC5A6, PGRMC2, S100A7, VAV3, ATP11B, VPS13B, DIRAS3, FAM171A1, KCNN2, PBLD, JAM2, NTRK2, ARHGEF18, HERC5,
HLA-DQA1, PIP, CES1, CXCL8, EGR2, EXT1, C1QTNF3, SLC7A7, SFRP4, AKR1C3, SPRY4, AZU1, CXCL2, PLTP, NRGN, CD74, SPTSSA, UFM1, GPX4, CREG1, RNF43, LDAH, REG3A, TP63, RASA4,
ENPP4, PDGFD, NBEAL2, CLMN, SFTPA2, CD93, PTGER4, RUBCNL, IL13RA2, TPD52, GUCY1B1, ABHD4, APLP1, SCPEP1, SESN1, NPY, TOB1, CLEC11A, PRKCSH, IL7R, PLD3, PCLO, ALDH1A3, RCAN1, NEK3,
SCG5, HLA-DRA, ALDH1L1, PPM1B, CIRBP, GSDME, KRT6A, S100A2, CSTA, HSD11B1, CDH5, PDPK1, CDC42EP3, NID2, DKK1, G0S2, SCG2, S100A6, SFN, TPSB2, S100A9
